Organism: Homo sapiens
Source: Enrichr library LINCS L1000 Chem Pert
Set type: genes differentially expressed after treatment with a drug or compound
Resource: https://clue.io/

Up-regulated or higher (71):
ABAT ABCA1 ACAA2 ACTL6B ALDH1A3 ALDOB AMZ2 APOF BNC2 BSPRY CD4 CD40 CDC40 CDV3 CENPC CFH CLN3 CLN8 CORO1A CWC25 DICER1 DVL1 EML3 EP300 ERGIC3
FBXO24 GATA2 H1-10 HAX1 HBB HSP90B1 HSPA13 HSPH1 IGHM INVS ISG20L2 ITGB3 ITPR2 KCNK7 KDM4A KLHL9 KNL1 LAMP2 LOXL1 MAP2K4 MELK MTHFD2 NPY NREP OR2S2
OSBPL7 PHGDH PKLR PPP3CB PTK2B PTMA RITA1 RNF34 SIGLEC8 SOX11 SPICE1 STIMATE TBP TCF12 TMEM258 ZNF586 ZNF783 ZNHIT2 ZNHIT3 ZNHIT6 ZSCAN32

Down-regulated or lower (40):
DLEC1, AKTIP, CACNB1, H4C4, BRD4, CCDC81, PSMB10, SATB1, AMDHD2, CALCB, CHRNG, DCAF8, JADE2, IL13RA1, RTN2, DHRS2, DAXX, CCL18, DENR, AKR1C1, PRKCI, SGCB, HTR3A, KDELR2, DPF2,
YWHAB, CGREF1, F8, TMEM97, DBP, ABHD4, SYNE2, CASP2, IFNA2, RETREG2, CEP83, ADAMTS7, ASAP3, CALU, DPT

Set: CPC014 HCC515 6H-BRD-A25337146-10.0
